# LJP005 MCF7 24H-CGP-60474-0.37

Organism: Homo sapiens
Source: Enrichr library LINCS L1000 Chem Pert
Set type: genes differentially expressed after treatment with a drug or compound
Resource: https://clue.io/

Up-regulated or higher (109):
SDC2 FOS LDHB HLA-DQA1 EIF5A HLA-F COL11A1 LEF1 COL10A1 ADI1 KCNS3 TSPAN7 ASPN TPD52 FST IFITM1 CCL20 ALDH1A3 IFITM3 PSMB8 MSN FOLR1 HLA-C SFRP1 CSRP2
SERPINE1 CPM PSPH LGR5 MSLN FAM149A STEAP1 RGCC WASF1 NPDC1 MAGEA3 RIDA GUSBP3 CXCL8 ABHD14A METRN TBC1D9B ADD3 FOLH1 HLA-E CCN2 P2RX5 IGF2BP3 NDRG1 MMP1
GPNMB NT5E LYN DPYSL3 ALDH5A1 LAMP3 FOSB SPARC MSRA IFI6 PRAME IFITM2 PTGS1 PLVAP TPP1 APOLD1 SOX17 DKK3 STC1 SERPINF1 GPM6A TMSB15A COL1A2 FHL1 MT1F
FOLH1B PSMB9 MMP9 TMEM158 HLA-G ANKRD36B MXRA7 HLA-DRA TGFA IGFBP2 WT1 TFPI2 HLA-B FAM171A1 CAV1 IGFBP7 RGS5 MAGEA6 AGPAT1 CCN1 MAOA PLAU COL6A1 LOC100272216 A2M
ECM1 MYLK RAMP1 ISG15 GMPR RAPGEF5 IL7R CD74 ANXA1

Down-regulated or lower (97):
IDI1 KRT14 ADGRG2 NUP62 EZH2 CDC42EP4 CDK7 KRT17 CANT1 SLC38A2 PRP4K TACC2 JMJD6 MREG SOX4 XBP1 DDIT4 TSKU CXCL14 TACSTD2 TNPO1 NOTCH2 RAE1 SCEL LXN
NOL11 IGF1R ADNP BAMBI PRKCD MARCKS ATP1B1 KRT5 GATA3 CD58 CKS2 IMPA2 KPNA2 CDC20 KRT7 HSPA8 DKK1 TXNDC9 KRT6B DLK1 TMEM176B IGFBP4 SCGB2A2 CD24 CCNA2
TCN1 UGDH CD164 DNAJB1 MAPK6 S100P SMAD1 JADE2 CSTF1 GABRP PSMC6 NET1 HSPH1 ATMIN ACBD3 CYP1B1 CDK1 ABCF3 AURKA NRIP1 TIMM9 CALML5 TLR4 HSPA1A ASCC3
SFN CSTA AKR1B10 CRYBG1 DNAJA1 LTF CSE1L KRT15 PTEN SUV39H1 UBE2I ZNF185 GDI2 PCNA FLRT3 TUBA4A TFAP2C STIP1 TXLNA PSMD12 TRIM29 SERPINB5
